# Scd1 Null mutation (low far, high carbohydrate) mouse GSE3889 sample 1403

Organism: Mus musculus
Source: Enrichr library Gene Perturbations from GEO
Set type: genes differentially expressed after knockdown, knockout, mutation or overexpression of the named gene
Resource: http://www.ncbi.nlm.nih.gov/geo/

Up-regulated or higher (300):
C1qc, Vsig4, Pgd, Rsad2, Gm7334, Fh1, Tm4sf4, Gstm3, Lilrb4a, Rps6-ps4, Rbp1, Rplp2, C1qa, Psmd8, Pgk1, Ambp, H2az1, Ppib, Tyrobp, Arpc2, LOC100503055, Itih2, Creg1, H3f3b, Tax1bp3,
P4hb, Rps11, 1200015M12Rik, Hp, Clec1b, Apoc2, Spp1, Apcs, Rpl3, Arg1, Gm10268, Rplp1, Trf, Gm13363, Taf9-ps, Eif4ebp1, Cp, Vcp, Uba52, Fmo5, Rpl14, Hspb1, LOC100048552, Tmem176b, Gsta4,
Tubb2a, Rps23, Psap, Rps20, LOC630855, Cyp2a5, Lgals3, Ptma, Hsp90b1, Cd9, Rpl8, Cltc, Lgals1, Myl6, Gm4076, Trp53inp1, Alb, Ctsb, Hpx, Tat, Ahsg, Gsta2, Actb, Mdh2, Ces2c,
Rps8, Txn1, Plin2, Tpi1, BC094435, Rplp0, Rpl31-ps12, Myl12a, Kpna2, Rps29, Ubb-ps, Aprt, Shisa5, Ccl9, Cd14, Rpl17-ps9, LOC100044627, Gm5526, Apoa4, S100a9, Prdx1, Rpsa, Eef1b2, Fau, Gm10709,
Herpud1, Gstp1, C1qb, Akr1a1, Ephx1, Orm2, Ppia, Lgals3bp, Rdh9, Ear2, Rpl10a, Ero1a, Rpl28, Lamp1, Slpi, Gm13430, Gm10293, E430024C06RIK, Ehhadh, Eif4a1, Cbr1, Mpeg1, Aldh1a1, Grn, Hspa1b,
Rps3a1, Lrg1, Lyz2, Clptm1l, Rps24, S100a10, Anxa2, Rpl12, Itih3, Rps16-ps2, Serpinb6a, Sec61g, Tmsb10, Rpl37rt, A130040M12Rik, Rps17, Ttpa, Cdh1, Serpina3n, Gsta1, LOC100504949, Rps5, Gm5805, Rpl13, Rpl6,
Lrrc59, Fth1, Tmsb4x, Ugt2b35, Rps18-ps6, Rbbp7, Krt18, Prdx5, Acox2, Lpl, Hspa5, Ctss, Gapdh, Osgin1, Rpl9, Rrbp1, Rpl41, Atp6v0c, Gm3150, Calr, Abcb4, Morf4l2, Slc3a2, Serp1, Mt1,
Rpl35, Ubc, Tpt1, Anxa5, Orm1, Tmem176a, Retreg1, Cth, Ly6d, Crip2, Rpl31-ps17, Ubald2, Rps27a, Rpl27, Blvrb, Srm, Rps14, Rpl15, Ldha, Ddit4, Gm16409, Gstm1, Lcn2, Rpl13a, Rpl23,
Rpl39, Rnh1, Gm6788, Wfdc17, Rpl34, Rpl17-ps10, Creld2, Cyp2d9, Sgk1, Dnajb9, Hexa, Hint1, Clu, Ctsz, Mt2, Tuba1b, Rpl27a, Dcn, Ppa1, Sprr1a, Manf, Ppp2r1a, Ctsl, Gm12508, Ifitm3,
Rpl7a, Clec7a, Actg1, Ugdh, 3930401B19Rik, Igfbp1, Atp6ap2, Apoa1, Gm12191, Slc35b1, Ccl6, Srgn, Calm2, Sat1, Serinc3, 1200016E24RIK, Eif5a, Krt8, Rpl37a, Sqstm1, Gpx4, Rpl26, Gm10269, Rpl32, Rack1,
Rps7, D17H6S56E-5, Rps15, Rpl36al, Rpl38, Scarb1, Csf1r, Rps10, Slc39a4, Rbm3, Rps15a, Pgrmc1, Tnfrsf12a, GM19420, Ftl1, Cstb, S100a8, Cd5l, Tomm20, Rpl24, Esd, Gclc, Rpl11, Serpina3k, Rps28,
Apom, Cfl1, Saa1, Pfn1, Rpl22l1, Arl6ip5, Lyz1, Cbr3, C4bp, Rps26, Rpl19, Lgmn, Got1, Fcer1g, Arhgdia, S100a11, Nme2, Abhd4, Ctsd, Ly6e, Srxn1, Dusp1, Rpl18a, Rpl4, Tgm2

Down-regulated or lower (299):
Mtarc1, Ugt2b5, Akr1c14, Cyp8b1, Serpinc1, Lcat, Pipox, Ca3, Ces1c, H2bc4, Hgd, Fmo3, Tecr, Afm, Acsl5, Sec14l2, Oaz1-ps, Sar1b, Tm7sf2, Uqcrb, Cideb, Lipc, Acaa1b, Pank1, Ahcy,
Ndufa13, Tdo2, Ptms, Uqcr11, Vtn, Cyp2f2, Plg, Apoa5, Gamt, Akr1c6, Serpind1, Abcd3, Oaf, Tmt1b, Acat2, Fetub, Ttc36, Iigp1, Azgp1, Cyp4f14, Hsd17b6, Agxt, Aldh9a1, Ebp, Abhd14b,
BC089597, Slc38a4, Fasn, Adtrp, Dmgdh, Plpp3, Chchd10, Hrg, Inmt, Sardh, Serpina6, Etfa, Elovl6, Bhmt, Aldh2, Dpyd, Adh1, Igfbp4, Sord, Itih4, Hbb-b1, Nudt7, C8g, Cd1d1, F2,
C9, Cyp3a41b, Echs1, Etfb, Slc27a2, Nipsnap1, Eif4a2, F13b, Dbp, Fah, Serpina10, Acsl1, Dio1, Upb1, Atp5pd, Gls2, Fxyd1, Apoc3, Hsd11b1, Cyp4a14, Ndufb11, Dgat2, Mup3, Apoh, Cyp2d10,
Mup10, Cyp17a1, Hpd, BC052688, Ebpl, Inhca, Acad11, Cyp2e1, Ddt, Serpinf1, Cyp3a25, Proc, Ugt1a10, Wfdc21, Ces1f, Cmbl, Gstt1, Cyp2c23, Atp5pf, Mbl2, Tmprss6, Acly, Cpn2, Abcb11, Slc10a1,
Haao, Rgn, MARC2, Fabp5, Itih1, Ech1, Sult2a2, Aadac, Sc5d, Hmgcs2, Mup7, Acsm1, C4b, Klkb1, Oaz1, Ndufa6, Uox, Sdhb, Hamp2, Retsat, Rida, Cyp2c50, Fabp2, Cbs, Asgr1,
Apoa2, Sult3a1, Ndufv3, Hadh, Idh1, Reep6, Vkorc1, Acat3, Cyp2c29, Aldh1l1, Hamp, Sephs2, Hal, Lgals9, Hebp1, Srebf1, Ephx2, Mpc2, Comt, Thrsp, Cyp2c68, 9030619P08Rik, F9, Msrb1, Dcaf11,
Pygl, Cfhr1, Apoc4, Acat1, Rdh7, Shmt1, Fads2, Hba-a2, Fads1, Slco1b2, Acot3, Slc2a2, Gstz1, Igf1, Lactb2, Ghr, Qdpr, Fbp1, Apob, Cyp2d26, Acaa2, Vnn1, Atp5me, Ndufb9, Hibadh,
Apon, G0s2, Pon1, Ndufa3, Phyh, Paqr9, H2bc13, Tmem205, Crp, Slc38a3, Slc22a1, Glo1, Cyp4a10, Khk, Dbi, Gjb2, Slc27a5, Aldh6a1, Pcyt2, Pah, Bnip3, Urah, Ugt2a3, Elovl5, Fabp1,
Sult1a1, Hagh, Hc, Tst, Scp2, LOC100048884, Mbl1, Gstk1, Maob, Pzp2, Ccs, Leap2, Cyp2c54, Acss2, Ugt2b1, Hsd3b7, Chchd2, Kng1, Cyp1a2, Me1, Angptl3, F12, Fmo1, Mpc1, Apoc1,
Otc, Serping1, Cyp2b9, Ndrg2, Pcbd1, F5, AI132709, Hacl1, Mat1a, Eci1, Serpina1c, Elovl2, Ugt3a2, Aldh8a1, Fgg, Cyp2c37, Aqp8, Fgb, Sult2a8, Acaca, Scd1, Cyp2b13, Oat, Ugt2b36, Pigr,
Fga, Cisd1, Hgfac, Upp2, Nit2, Gnmt, Igfbp2, Gsta3, Cat, Glul, Acox1, H2-Q10, Cyp2c38, Col18a1, Ppara, Apof, Cdo1, Pxmp2, Enpep, Ttr, Ces1d, Ces3b, Cyp2j5, Cebpa

Study: GSE3889
